Gene list: CPC015 HEPG2 6H-trichostatin a-10.0
Species: Homo sapiens
Database: Enrichr library LINCS L1000 Chem Pert
Set type: genes differentially expressed after treatment with a drug or compound
Resource: https://clue.io/

Up-regulated or higher (71):
- ALDH3B1 (aldehyde dehydrogenase 3 family member B1)
- DLGAP1 (DLG associated protein 1)
- CENPN (centromere protein N)
- IER3 (immediate early response 3)
- WWC2 (WW and C2 domain containing 2)
- COL1A1 (collagen type I alpha 1 chain)
- AAK1 (AP2 associated kinase 1)
- GHR (growth hormone receptor)
- CRYGA (crystallin gamma A)
- HMGXB4 (HMG-box containing 4)
- ZNF79 (zinc finger protein 79)
- ATXN1 (ataxin 1)
- GNRHR (gonadotropin releasing hormone receptor)
- SLC11A2 (solute carrier family 11 member 2)
- ATP6V0A2 (ATPase H+ transporting V0 subunit a2)
- CAST (calpastatin)
- EPHX2 (epoxide hydrolase 2)
- ZNF783 (zinc finger protein 783)
- ARL4C (ARF like GTPase 4C)
- CHRNA2 (cholinergic receptor nicotinic alpha 2 subunit)
- GAPDH (glyceraldehyde-3-phosphate dehydrogenase)
- ZNF451 (zinc finger protein 451)
- CCNA1 (cyclin A1)
- ANGEL2 (angel homolog 2)
- ADAP1 (ArfGAP with dual PH domains 1)
- AMT (aminomethyltransferase)
- ACRV1 (acrosomal vesicle protein 1)
- HNRNPH2 (heterogeneous nuclear ribonucleoprotein H2)
- NR0B1 (nuclear receptor subfamily 0 group B member 1)
- AMZ2 (archaelysin family metallopeptidase 2)
- CD8B (CD8 subunit beta)
- EPB41L1 (erythrocyte membrane protein band 4.1 like 1)
- SEPTIN6 (septin 6)
- DDX19A (DEAD-box helicase 19A)
- IDH2 (isocitrate dehydrogenase (NADP(+)) 2)
- CDC40 (cell division cycle 40)
- DHRS7 (dehydrogenase/reductase 7)
- GRM1 (glutamate metabotropic receptor 1)
- ADCK2 (aarF domain containing kinase 2)
- CPNE3 (copine 3)
- AKAP13 (A-kinase anchoring protein 13)
- DHRS12 (dehydrogenase/reductase 12)
- LIMCH1 (LIM and calponin homology domains 1)
- LAMA3 (laminin subunit alpha 3)
- ZNHIT2 (zinc finger HIT-type containing 2)
- KDM6A (lysine demethylase 6A)
- HEATR1 (HEAT repeat containing 1)
- CD164 (CD164 molecule)
- MAP3K4 (mitogen-activated protein kinase kinase kinase 4)
- GALC (galactosylceramidase)
- DPT (dermatopontin)
- NR0B2 (nuclear receptor subfamily 0 group B member 2)
- DNAH3 (dynein axonemal heavy chain 3)
- ZNHIT6 (zinc finger HIT-type containing 6)
- WASHC3 (WASH complex subunit 3)
- HEBP1 (heme binding protein 1)
- ZNF593 (zinc finger protein 593)
- AIRIM (AFG2 interacting ribosome maturation factor)
- CMPK1 (cytidine/uridine monophosphate kinase 1)
- NSG2 (neuronal vesicle trafficking associated 2)
- IVNS1ABP (influenza virus NS1A binding protein)
- HERC6 (HECT and RLD domain containing E3 ubiquitin protein ligase family member 6)
- PLXND1 (plexin D1)
- ISOC1 (isochorismatase domain containing 1)
- HHLA1 (HHLA1 neighbor of OC90)
- AZGP1 (alpha-2-glycoprotein 1, zinc-binding)
- COL18A1 (collagen type XVIII alpha 1 chain)
- CDK13 (cyclin dependent kinase 13)
- APOOL (apolipoprotein O like)
- TAF9B (TATA-box binding protein associated factor 9b)
- GNAI3 (G protein subunit alpha i3)

Down-regulated or lower (57):
ABCA5, ADAMTS8, ALOX5AP, AP3S2, ARHGAP33, ARID4B, ATP5MG, BBS9, BEX4, CACNA1I, CASKIN2, CBFA2T2, CHD7, CHIC2, CLCNKB, CLIP1, COPZ1, CRBN, DDR2, DLEC1, DMAC2L, DNAI2, DPYSL4, EAPP, EBP,
FKBP14, GFAP, GGCX, HBB, HERPUD1, HHEX, HUNK, HUS1, IFNA14, IFT81, KDR, KIF17, MARS1, NALF2, NOX4, NPM1, NPM3, OXA1L, POU4F2, PPAN, PRDM5, PREPL, PSMD10, REEP5, SH3BP5,
TBC1D1, TM4SF1, TMCO1, TRAM2, VCL, ZNF821, ZNF83
